Gene set: Fluoxymesterone
Species: Homo sapiens
Database: Enrichr library Proteomics Drug Atlas 2023
Set type: proteins whose abundance changes after treatment with a compound
Resource: https://www.nature.com/articles/s41587-022-01539-0

Up-regulated or higher (146):
- METTL22 (methyltransferase 22, Kin17 lysine)
- GFOD2 (Gfo/Idh/MocA-like oxidoreductase domain containing 2)
- SELENOW (selenoprotein W)
- POLR1D (RNA polymerase I and III subunit D)
- GTF2A1 (general transcription factor IIA subunit 1)
- SCLT1 (sodium channel and clathrin linker 1)
- BBS9 (Bardet-Biedl syndrome 9)
- DTNB (dystrobrevin beta)
- HTT (huntingtin)
- PPP4R4 (protein phosphatase 4 regulatory subunit 4)
- DGKH (diacylglycerol kinase eta)
- POTEE (POTE ankyrin domain family member E)
- LRFN1 (leucine rich repeat and fibronectin type III domain containing 1)
- CLTCL1 (clathrin heavy chain like 1)
- TYSND1 (trypsin like peroxisomal matrix peptidase 1)
- RNF220 (ring finger protein 220)
- CENPH (centromere protein H)
- KMT5C (lysine methyltransferase 5C)
- PHF1 (PHD finger protein 1)
- RP9 (RP9 pre-mRNA splicing factor)
- RAD51C (RAD51 paralog C)
- SLC19A2 (solute carrier family 19 member 2)
- KDM5B (lysine demethylase 5B)
- KSR1 (kinase suppressor of ras 1)
- TANC2 (tetratricopeptide repeat, ankyrin repeat and coiled-coil containing 2)
- CLCN5 (Cl-/H+ antiporter 5)
- SYBU (syntabulin)
- SNX25 (sorting nexin 25)
- C5 (complement C5)
- TTLL4 (tubulin tyrosine ligase like 4)
- SBSN (suprabasin)
- KCTD2 (potassium channel tetramerization domain containing 2)
- EED (embryonic ectoderm development)
- GPR179 (G protein-coupled receptor 179)
- CDCA4 (cell division cycle associated 4)
- PISD (phosphatidylserine decarboxylase)
- DOLK (dolichol kinase)
- DPP4 (dipeptidyl peptidase 4)
- LAMA2 (laminin subunit alpha 2)
- HSBP1 (heat shock factor binding protein 1)
- NADK (NAD kinase)
- LCORL (ligand dependent nuclear receptor corepressor like)
- AZGP1 (alpha-2-glycoprotein 1, zinc-binding)
- TAF3 (TATA-box binding protein associated factor 3)
- TRNP1 (TMF1 regulated nuclear protein 1)
- PTPN18 (protein tyrosine phosphatase non-receptor type 18)
- EPHA4 (EPH receptor A4)
- FZD3 (frizzled class receptor 3)
- CMPK2 (cytidine/uridine monophosphate kinase 2)
- DYNLT3 (dynein light chain Tctex-type 3)
- LRP11 (LDL receptor related protein 11)
- CR2 (complement C3d receptor 2)
- PARP16 (poly(ADP-ribose) polymerase family member 16)
- GLMP (glycosylated lysosomal membrane protein)
- ALKBH1 (alkB homolog 1, histone H2A dioxygenase)
- TEAD2 (TEA domain transcription factor 2)
- MTHFD2L (methylenetetrahydrofolate dehydrogenase (NADP+ dependent) 2 like)
- KPTN (kaptin, actin binding protein)
- STK16 (serine/threonine kinase 16)
- C7 (complement C7)
- NR1D2 (nuclear receptor subfamily 1 group D member 2)
- MRFAP1 (Morf4 family associated protein 1)
- YIF1B (Yip1 interacting factor homolog B, membrane trafficking protein)
- CDKN3 (cyclin dependent kinase inhibitor 3)
- LAMP2 (lysosome associated membrane protein 2)
- CBFA2T2 (CBFA2/RUNX1 partner transcriptional co-repressor 2)
- COL6A3 (collagen type VI alpha 3 chain)
- PLEKHH2 (pleckstrin homology, MyTH4 and FERM domain containing H2)
- CASTOR2 (cytosolic arginine sensor for mTORC1 subunit 2)
- CPN1 (carboxypeptidase N subunit 1)
- ABCC10 (ATP binding cassette subfamily C member 10)
- SLC12A5 (solute carrier family 12 member 5)
- PRAME (PRAME nuclear receptor transcriptional regulator)
- SLC43A3 (solute carrier family 43 member 3)
- MYOM2 (myomesin 2)
- POLR2K (RNA polymerase II, I and III subunit K)
- VIM (vimentin)
- HTD2 (hydroxyacyl-thioester dehydratase type 2)
- C2CD3 (C2 domain containing 3 centriole elongation regulator)
- RUNDC1 (RUN domain containing 1)
- MYPOP (Myb related transcription factor, partner of profilin)
- ZNF428 (zinc finger protein 428)
- GPN3 (GPN-loop GTPase 3)
- SLC6A17 (solute carrier family 6 member 17)
- DNA2 (DNA replication helicase/nuclease 2)
- ZNF888 (zinc finger protein 888)
- H3-3A (H3.3 histone A)
- TMEM230 (transmembrane protein 230)
- HMBOX1 (homeobox containing 1)
- BICRA (BRD4 interacting chromatin remodeling complex associated protein)
- ANKRD18B (ankyrin repeat domain 18B)
- NOMO1 (NODAL modulator 1)
- SLC7A6OS (solute carrier family 7 member 6 opposite strand)
- SH3BP5 (SH3 domain binding protein 5)
- SH3YL1 (SH3 and SYLF domain containing 1)
- GALNT11 (polypeptide N-acetylgalactosaminyltransferase 11)
- CCDC85B (coiled-coil domain containing 85B)
- NRIP1 (nuclear receptor interacting protein 1)
- BRD10 (bromodomain containing 10)
- ZNF593 (zinc finger protein 593)
- KMT2B (lysine methyltransferase 2B)
- ARNT2 (aryl hydrocarbon receptor nuclear translocator 2)
- AKNA (AT-hook transcription factor)
- GALNT14 (polypeptide N-acetylgalactosaminyltransferase 14)
- FBXW2 (F-box and WD repeat domain containing 2)
- CFAP58 (cilia and flagella associated protein 58)
- TMEM186 (transmembrane protein 186)
- RAD51D (RAD51 paralog D)
- ACOT8 (acyl-CoA thioesterase 8)
- DOP1A (DOP1 leucine zipper like protein A)
- SMCR8 (SMCR8-C9orf72 complex subunit)
- PDZD11 (PDZ domain containing 11)
- ACTN3 (actinin alpha 3)
- ACD (ACD shelterin complex subunit and telomerase recruitment factor)
- SLC16A10 (solute carrier family 16 member 10)
- PRELID3B (PRELI domain containing 3B)
- NRP1 (neuropilin 1)
- STEAP2 (STEAP2 metalloreductase)
- TCP11L1 (t-complex 11 like 1)
- EIF4EBP1 (eukaryotic translation initiation factor 4E binding protein 1)
- ZNF823 (zinc finger protein 823)
- THEMIS2 (thymocyte selection associated family member 2)
- DNAH5 (dynein axonemal heavy chain 5)
- FBXO33 (F-box protein 33)
- TMEM231 (transmembrane protein 231)
- ZCCHC2 (zinc finger CCHC-type containing 2)
- CYBA (cytochrome b-245 alpha chain)
- LRRC45 (leucine rich repeat containing 45)
- DOHH (deoxyhypusine hydroxylase)
- FTL (ferritin light chain)
- GALNT5 (polypeptide N-acetylgalactosaminyltransferase 5)
- GNAZ (G protein subunit alpha z)
- TAF1D (TATA-box binding protein associated factor, RNA polymerase I subunit D)
- SRCIN1 (SRC kinase signaling inhibitor 1)
- TUB (TUB bipartite transcription factor)
- B2M (beta-2-microglobulin)
- NPDC1 (neural proliferation, differentiation and control 1)
- DNAH8 (dynein axonemal heavy chain 8)
- WDFY2 (WD repeat and FYVE domain containing 2)
- COMMD6 (COMM domain containing 6)
- ZNF189 (zinc finger protein 189)
- ZNF14 (zinc finger protein 14)
- ZNF397 (zinc finger protein 397)
- RAP2C (RAP2C, member of RAS oncogene family)
- EGR1 (early growth response 1)
- NDFIP1 (Nedd4 family interacting protein 1)

Down-regulated or lower (146):
MANEA, SC5D, GATA6, QTMAN, RPUSD1, ENDOV, USP45, IFI30, TOMM7, LYSMD1, ZNF227, MOB3A, B3GNT3, WASHC3, TNFRSF12A, CNBP, TJAP1, PLEKHN1, ZNF460, PRXL2A, PLEC, YAF2, RGS19, ORMDL1, ZNF324,
USP12, IFITM3, AP4S1, HGFAC, PLEKHG6, SUPT7L, SMIM12, AGTRAP, COPRS, CHST12, NEIL1, TET2, ZBTB47, ZNF511, CDPF1, PIP, MAGEA12, KALRN, NR3C1, ADIRF, ETAA1, TOMM40L, PPP1R2B, ERVK3-1, CELSR3,
ATG4A, ZNF146, ETV3, MLST8, RCAN1, DZIP3, CNIH4, SLC25A52, BHLHE40, CREG1, METAP1D, BLZF1, ZNF12, GID4, ELFN1, PGGHG, GPR161, SUCO, NUDT12, SLC12A4, RNF130, CDC26, ABLIM3, MCOLN3, PPM1H,
UNKL, VPS54, LRRC28, FITM2, PACRGL, ZNF624, PXYLP1, TREX1, MLXIPL, TMEM135, ATG4D, IL27RA, GMEB2, COMMD10, MMP15, MBNL2, GALNT4, TMEM9, PSAP, LYSMD3, ALPK1, TGFB1I1, PSEN1, NRBP2, ANXA6,
ZNF524, IQCB1, TCOF1, MAPK12, CYTH3, TSTD1, RMI2, RFX2, SMPD1, PIM1, RGN, ZNF865, PMF1, GCNT1, DPY30, ZNF91, RETREG2, MED26, AZI2, MEF2A, IFI35, MAGEA6, PPP1R15B, FKBP14, HIPK1,
CRELD1, CST6, SEPTIN4, NME6, OSGIN2, NEMP2, GJC1, SRRD, LZTR1, CCDC110, RINL, MARVELD3, S100A2, POLR2M, CDC42EP3, GPAT2, PYGM, KRTCAP3, ANKRD13B, ZBED6, ANKRD22
